Organism: Homo sapiens
Source: Enrichr library Proteomics Drug Atlas 2023
Set type: proteins whose abundance changes after treatment with a compound
Resource: https://www.nature.com/articles/s41587-022-01539-0

Up-regulated or higher (148):
- ABCA7 (ATP binding cassette subfamily A member 7)
- ABHD4 (abhydrolase domain containing 4, N-acyl phospholipase B)
- ACVR2A (activin A receptor type 2A)
- ADIRF (adipogenesis regulatory factor)
- AGPAT2 (1-acylglycerol-3-phosphate O-acyltransferase 2)
- AGTRAP (angiotensin II receptor associated protein)
- ATP9A (ATPase phospholipid transporting 9A)
- ATXN7L3 (ataxin 7 like 3)
- B3GALNT2 (beta-1,3-N-acetylgalactosaminyltransferase 2)
- BBS7 (Bardet-Biedl syndrome 7)
- BCAS2 (BCAS2 pre-mRNA processing factor)
- BCL2L12 (BCL2 like 12)
- BID (BH3 interacting domain death agonist)
- BSDC1 (BSD domain containing 1)
- CALM2 (calmodulin 2)
- CALU (calumenin)
- CASZ1 (castor zinc finger 1)
- CCN3 (cellular communication network factor 3)
- CCSER2 (coiled-coil serine rich protein 2)
- CD320 (CD320 molecule)
- CD63 (CD63 molecule)
- CEBPB (CCAAT enhancer binding protein beta)
- CHCHD4 (coiled-coil-helix-coiled-coil-helix domain containing 4)
- CLCN3 (Cl-/H+ antiporter 3)
- CLDN3 (claudin 3)
- CLTB (clathrin light chain B)
- CNEP1R1 (CTD nuclear envelope phosphatase 1 regulatory subunit 1)
- CRELD2 (CRELD disulfide isomerase 2)
- CSGALNACT2 (chondroitin sulfate N-acetylgalactosaminyltransferase 2)
- CTSL (cathepsin L)
- CYB5A (cytochrome b5 type A)
- CYBA (cytochrome b-245 alpha chain)
- DCTN2 (dynactin subunit 2)
- DNAJB9 (DnaJ heat shock protein family (Hsp40) member B9)
- DOHH (deoxyhypusine hydroxylase)
- DOLPP1 (dolichyldiphosphatase 1)
- DSE (dermatan sulfate epimerase)
- ERCC6L2 (ERCC excision repair 6 like 2)
- FAM110C (family with sequence similarity 110 member C)
- FAM219A (family with sequence similarity 219 member A)
- FAM241B (family with sequence similarity 241 member B)
- FAR1 (fatty acyl-CoA reductase 1)
- FLYWCH1 (FLYWCH-type zinc finger 1)
- FSTL3 (follistatin like 3)
- FURIN (furin, paired basic amino acid cleaving enzyme)
- GINS4 (GINS complex subunit 4)
- GNA13 (G protein subunit alpha 13)
- GREB1 (growth regulating estrogen receptor binding 1)
- GTPBP2 (GTP binding protein 2)
- H1-4 (H1.4 linker histone, cluster member)
- H1-5 (H1.5 linker histone, cluster member)
- HAX1 (HCLS1 associated protein X-1)
- HGH1 (HGH1 cochaperone)
- HINT1 (histidine triad nucleotide binding protein 1)
- HMGN4 (high mobility group nucleosomal binding domain 4)
- HPS4 (HPS4 biogenesis of lysosomal organelles complex 3 subunit 2)
- HRH1 (histamine receptor H1)
- IFI30 (IFI30 lysosomal thiol reductase)
- IGSF8 (immunoglobulin superfamily member 8)
- IKBKG (inhibitor of nuclear factor kappa B kinase regulatory subunit gamma)
- INAVA (innate immunity activator)
- ISL2 (ISL LIM homeobox 2)
- JPT1 (Jupiter microtubule associated homolog 1)
- KSR1 (kinase suppressor of ras 1)
- LGALS1 (galectin 1)
- LIPH (lipase H)
- LIPT2 (lipoyl(octanoyl) transferase 2)
- LSM3 (LSM3 homolog, U6 small nuclear RNA and mRNA degradation associated)
- MAT1A (methionine adenosyltransferase 1A)
- MED29 (mediator complex subunit 29)
- MRPL12 (mitochondrial ribosomal protein L12)
- MT1E (metallothionein 1E)
- MT1X (metallothionein 1X)
- MXRA7 (matrix remodeling associated 7)
- MYL3 (myosin light chain 3)
- MYL6 (myosin light chain 6)
- NABP1 (nucleic acid binding protein 1)
- NBR1 (NBR1 autophagy cargo receptor)
- NCOA4 (nuclear receptor coactivator 4)
- NFU1 (NFU1 iron-sulfur cluster scaffold)
- NHP2 (NHP2 ribonucleoprotein)
- NIBAN1 (niban apoptosis regulator 1)
- NRP1 (neuropilin 1)
- NUCB1 (nucleobindin 1)
- NUCB2 (nucleobindin 2)
- NUP62 (nucleoporin 62)
- PCDH1 (protocadherin 1)
- PEX19 (peroxisomal biogenesis factor 19)
- PLAU (plasminogen activator, urokinase)
- PLAUR (plasminogen activator, urokinase receptor)
- PRDM4 (PR/SET domain 4)
- PRELID3B (PRELI domain containing 3B)
- PRNP (prion protein (Kanno blood group))
- PRSS12 (serine protease 12)
- PSEN2 (presenilin 2)
- PTMA (prothymosin alpha)
- PTPRB (protein tyrosine phosphatase receptor type B)
- PWWP2B (PWWP domain containing 2B)
- RGS20 (regulator of G protein signaling 20)
- RNF166 (ring finger protein 166)
- RPLP1 (ribosomal protein lateral stalk subunit P1)
- SAXO6 (stabilizer of axonemal microtubules 6)
- SAYSD1 (SAYSVFN motif domain containing 1)
- SEC22A (SEC22 homolog A, vesicle trafficking protein)
- SESN2 (sestrin 2)
- SGTA (small glutamine rich tetratricopeptide repeat co-chaperone alpha)
- SIL1 (SIL1 nucleotide exchange factor)
- SKP1 (S-phase kinase associated protein 1)
- SLC38A12 (solute carrier family 38 member 12)
- SLC49A4 (solute carrier family 49 member 4)
- SLC7A11 (solute carrier family 7 member 11)
- SLX4 (SLX4 structure-specific endonuclease subunit)
- SPATA31D1 (SPATA31 subfamily D member 1)
- SPC24 (SPC24 component of NDC80 kinetochore complex)
- SREBF1 (sterol regulatory element binding transcription factor 1)
- SRXN1 (sulfiredoxin 1)
- STARD3NL (STARD3 N-terminal like)
- STC2 (stanniocalcin 2)
- SYAP1 (synapse associated protein 1)
- TBC1D20 (TBC1 domain family member 20)
- TMEM200A (transmembrane protein 200A)
- TMEM98 (transmembrane protein 98)
- TNFAIP1 (TNF alpha induced protein 1)
- TNFRSF12A (TNF receptor superfamily member 12A)
- TRAF3IP2 (TRAF3 interacting protein 2)
- TRIB3 (tribbles pseudokinase 3)
- TRIM13 (tripartite motif containing 13)
- TSPAN3 (tetraspanin 3)
- UBAP1 (ubiquitin associated protein 1)
- UBE2F (ubiquitin conjugating enzyme E2 F (putative))
- UBQLN1 (ubiquilin 1)
- UBQLN2 (ubiquilin 2)
- UCK1 (uridine-cytidine kinase 1)
- UPP1 (uridine phosphorylase 1)
- UQCRH (ubiquinol-cytochrome c reductase hinge protein)
- WASHC3 (WASH complex subunit 3)
- WDR25 (WD repeat domain 25)
- WDR5B (WD repeat domain 5B)
- WHR1 (winged helix repair factor 1)
- WWOX (WW domain containing oxidoreductase)
- YAP1 (Yes1 associated transcriptional regulator)
- ZMYND19 (zinc finger MYND-type containing 19)
- ZNF146 (zinc finger protein 146)
- ZNF302 (zinc finger protein 302)
- ZNF555 (zinc finger protein 555)
- ZNF724 (zinc finger protein 724)
- ZNF729 (zinc finger protein 729)
- ZXDC (ZXD family zinc finger C)

Down-regulated or lower (142):
- DAB2 (DAB adaptor protein 2)
- RAB5IF (RAB5 interacting factor)
- DNAJB12 (DnaJ heat shock protein family (Hsp40) member B12)
- NR4A2 (nuclear receptor subfamily 4 group A member 2)
- KDM5B (lysine demethylase 5B)
- CISD3 (CDGSH iron sulfur domain 3)
- TAF1D (TATA-box binding protein associated factor, RNA polymerase I subunit D)
- MRFAP1 (Morf4 family associated protein 1)
- RECK (reversion inducing cysteine rich protein with kazal motifs)
- BAIAP2 (BAR/IMD domain containing adaptor protein 2)
- AADAT (aminoadipate aminotransferase)
- CEP68 (centrosomal protein 68)
- TFPT (TCF3 fusion partner)
- DPYD (dihydropyrimidine dehydrogenase)
- NMRAL1 (NmrA like redox sensor 1)
- NMU (neuromedin U)
- DNAH12 (dynein axonemal heavy chain 12)
- ACTN3 (actinin alpha 3)
- SYTL3 (synaptotagmin like 3)
- PTP4A1 (protein tyrosine phosphatase 4A1)
- TAOK2 (TAO kinase 2)
- MID2 (midline 2)
- FDFT1 (farnesyl-diphosphate farnesyltransferase 1)
- ISG20 (interferon stimulated exonuclease gene 20)
- NFYA (nuclear transcription factor Y subunit alpha)
- MKRN1 (makorin ring finger protein 1)
- CKS1B (CDC28 protein kinase regulatory subunit 1B)
- DENND5A (DENN domain containing 5A)
- TMEM223 (transmembrane protein 223)
- RHBDF2 (rhomboid 5 homolog 2)
- ATG12 (autophagy related 12)
- STK25 (serine/threonine kinase 25)
- CPA4 (carboxypeptidase A4)
- RABAC1 (Rab acceptor 1)
- OBSL1 (obscurin like cytoskeletal adaptor 1)
- NEBL (nebulette)
- BCORL1 (BCL6 corepressor like 1)
- LRRC45 (leucine rich repeat containing 45)
- TMEM131L (transmembrane 131 like)
- PHYH (phytanoyl-CoA 2-hydroxylase)
- PTRH2 (peptidyl-tRNA hydrolase 2)
- RNF139 (ring finger protein 139)
- ZDHHC3 (zDHHC palmitoyltransferase 3)
- PIMREG (PICALM interacting mitotic regulator)
- TGFB1I1 (transforming growth factor beta 1 induced transcript 1)
- SLC39A8 (solute carrier family 39 member 8)
- RGS12 (regulator of G protein signaling 12)
- SFXN5 (sideroflexin 5)
- IL13RA1 (interleukin 13 receptor subunit alpha 1)
- FBXW7 (F-box and WD repeat domain containing 7)
- CHMP4C (charged multivesicular body protein 4C)
- BDNF (brain derived neurotrophic factor)
- TEAD2 (TEA domain transcription factor 2)
- PCMTD1 (protein-L-isoaspartate (D-aspartate) O-methyltransferase domain containing 1)
- DPYSL4 (dihydropyrimidinase like 4)
- CCAR2 (cell cycle and apoptosis regulator 2)
- ZKSCAN2 (zinc finger with KRAB and SCAN domains 2)
- LIPA (lipase A, lysosomal acid type)
- KLHL27 (kelch like family member 27)
- FRMPD3 (FERM and PDZ domain containing 3)
- POLR2M (RNA polymerase II subunit M)
- SLC35F3 (solute carrier family 35 member F3)
- ERAP1 (endoplasmic reticulum aminopeptidase 1)
- COL18A1 (collagen type XVIII alpha 1 chain)
- EVL (Enah/Vasp-like)
- SNCA (synuclein alpha)
- RILPL2 (Rab interacting lysosomal protein like 2)
- GPRC5B (G protein-coupled receptor class C group 5 member B)
- CCDC14 (coiled-coil domain containing 14)
- PKMYT1 (protein kinase, membrane associated tyrosine/threonine 1)
- ANKRD36C (ankyrin repeat domain 36C)
- METAP2 (methionyl aminopeptidase 2)
- TEP1 (telomerase associated protein 1)
- MTFR2 (mitochondrial fission regulator 2)
- TCTN2 (tectonic family member 2)
- FRY (FRY microtubule binding protein)
- SLC4A11 (solute carrier family 4 member 11)
- FAIM (Fas apoptotic inhibitory molecule)
- RND3 (Rho family GTPase 3)
- ANKRD2 (ankyrin repeat domain 2)
- COA6 (cytochrome c oxidase assembly factor 6)
- DUSP5 (dual specificity phosphatase 5)
- MIEF1 (mitochondrial elongation factor 1)
- PDK2 (pyruvate dehydrogenase kinase 2)
- SINHCAF (SIN3-HDAC complex associated factor)
- PIP (prolactin induced protein)
- LMOD1 (leiomodin 1)
- ANKRD44 (ankyrin repeat domain 44)
- DNAJB14 (DnaJ heat shock protein family (Hsp40) member B14)
- OGG1 (8-oxoguanine DNA glycosylase)
- METTL9 (methyltransferase 9, His-X-His N1(pi)-histidine)
- MRC2 (mannose receptor C-type 2)
- ALPK3 (alpha kinase 3)
- AURKAIP1 (aurora kinase A interacting protein 1)
- PLA2G12A (phospholipase A2 group XIIA)
- ONECUT3 (one cut homeobox 3)
- GTF2IRD1 (GTF2I repeat domain containing 1)
- SCD (stearoyl-CoA desaturase)
- PTP4A2 (protein tyrosine phosphatase 4A2)
- SYTL2 (synaptotagmin like 2)
- SGK3 (serum/glucocorticoid regulated kinase family member 3)
- COX16 (cytochrome c oxidase assembly factor COX16)
- MKX (mohawk homeobox)
- UBE2W (ubiquitin conjugating enzyme E2 W)
- PPIE (peptidylprolyl isomerase E)
- RAMAC (RNA guanine-7 methyltransferase activating subunit)
- IGF1R (insulin like growth factor 1 receptor)
- S100A5 (S100 calcium binding protein A5)
- CAPN6 (calpain 6)
- GCH1 (GTP cyclohydrolase 1)
- AHR (aryl hydrocarbon receptor)
- BHMT (betaine--homocysteine S-methyltransferase)
- MSL3 (MSL complex subunit 3)
- FAM89A (family with sequence similarity 89 member A)
- DAAM1 (dishevelled associated activator of morphogenesis 1)
- RNF5 (ring finger protein 5)
- SORT1 (sortilin 1)
- HIF1A (hypoxia inducible factor 1 subunit alpha)
- PCSK6 (proprotein convertase subtilisin/kexin type 6)
- LIN7A (lin-7 cell polarity scaffold A)
- S100A2 (S100 calcium binding protein A2)
- MRPL34 (mitochondrial ribosomal protein L34)
- ALS2CL (ALS2 C-terminal like)
- AXIN2 (axin 2)
- ITGAM (integrin subunit alpha M)
- UNC93B1 (unc-93B1 regulator of TLR signaling)
- FEM1C (fem-1 homolog C)
- MIER3 (MIER family member 3)
- EIF1AX (eukaryotic translation initiation factor 1A X-linked)
- ATF1 (activating transcription factor 1)
- POLE4 (DNA polymerase epsilon 4, accessory subunit)
- NIPSNAP3A (nipsnap homolog 3A)
- ALDH3B1 (aldehyde dehydrogenase 3 family member B1)
- RLIM (ring finger protein, LIM domain interacting)
- ODC1 (ornithine decarboxylase 1)
- DUSP6 (dual specificity phosphatase 6)
- SLX4IP (SLX4 interacting protein)
- LIAS (lipoic acid synthetase)
- SOX4 (SRY-box transcription factor 4)
- COPS7B (COP9 signalosome subunit 7B)
- KHK (ketohexokinase)
- NCBP2 (nuclear cap binding protein subunit 2)

Gene list: Conivaptan
